Organism: Homo sapiens
Source: Enrichr library LINCS L1000 Chem Pert
Set type: genes differentially expressed after treatment with a drug or compound
Resource: https://clue.io/

Up-regulated or higher (81):
SELENOP, VNN1, RGCC, WDR45, ADAM28, NOX4, AOX1, IKBKB, FGG, DEFA4, AREG, THBS1, TFPI2, ANKRD36B, GLUL, DUSP6, IGFBP1, ABCC3, F2RL1, CDC25B, STON1, FZD5, OGT, HSD17B11, ASPN,
ZFPM2, UTP14A, DEPTOR, CTBP2, DEPP1, XIST, FN1, TRIM13, MXRA7, PEG3, DIAPH2, SERPINF1, ZNF331, SEPTIN4, SEMA3C, COQ8A, CLEC2B, GAB2, GDF15, UBE2B, NPTX2, BCL11A, CHN2, TXNIP, H1-2,
RARRES2, SOD2, BID, SINHCAF, PLIN2, TMPRSS3, LXN, VAV3, USP34, HBP1, ADGRF5, IRS2, DLK1, SLC6A8, LOC100272216, SOX4, KLHL24, NPIPB3, DNMT3A, ADIRF, CEACAM6, VCAN, SPINK1, ASS1, TNNT1,
CHI3L1, RAP1GAP2, STC1, WT1, PRKCQ, F13A1

Down-regulated or lower (51):
- ADO (2-aminoethanethiol dioxygenase)
- AKR1B10 (aldo-keto reductase family 1 member B10)
- AKR1C2 (aldo-keto reductase family 1 member C2)
- ALDOA (aldolase, fructose-bisphosphate A)
- ANXA6 (annexin A6)
- BLVRA (biliverdin reductase A)
- BNIP3 (BCL2 interacting protein 3)
- BST2 (bone marrow stromal cell antigen 2)
- CADM1 (cell adhesion molecule 1)
- CDC42 (cell division cycle 42)
- CHI3L2 (chitinase 3 like 2)
- CNDP2 (carnosine dipeptidase 2)
- COL5A1 (collagen type V alpha 1 chain)
- CTPS1 (CTP synthase 1)
- DDIT4 (DNA damage inducible transcript 4)
- EBP (EBP cholestenol delta-isomerase)
- EIF4EBP1 (eukaryotic translation initiation factor 4E binding protein 1)
- EMP3 (epithelial membrane protein 3 (MAM blood group))
- ENO1 (enolase 1)
- FABP5 (fatty acid binding protein 5)
- FKBP14 (FKBP prolyl isomerase 14)
- GBP1 (guanylate binding protein 1)
- GFOD1 (Gfo/Idh/MocA-like oxidoreductase domain containing 1)
- HIGD1A (HIG1 hypoxia inducible domain family member 1A)
- HLA-B (major histocompatibility complex, class I, B)
- HMGCS1 (3-hydroxy-3-methylglutaryl-CoA synthase 1)
- IDI1 (isopentenyl-diphosphate delta isomerase 1)
- IKBKE (inhibitor of nuclear factor kappa B kinase subunit epsilon)
- ISG15 (ISG15 ubiquitin like modifier)
- KRT5 (keratin 5)
- MSMO1 (methylsterol monooxygenase 1)
- MTHFD2 (methylenetetrahydrofolate dehydrogenase (NADP+ dependent) 2, methenyltetrahydrofolate cyclohydrolase)
- NIBAN1 (niban apoptosis regulator 1)
- NKX3-1 (NK3 homeobox 1)
- NTRK2 (neurotrophic receptor tyrosine kinase 2)
- PCNA (proliferating cell nuclear antigen)
- PGD (phosphogluconate dehydrogenase)
- PHGDH (phosphoglycerate dehydrogenase)
- POLE2 (DNA polymerase epsilon 2, accessory subunit)
- PRDX1 (peroxiredoxin 1)
- PRMT1 (protein arginine methyltransferase 1)
- RCAN1 (regulator of calcineurin 1)
- S100A11 (S100 calcium binding protein A11)
- SFN (stratifin)
- SLC39A6 (solute carrier family 39 member 6)
- SLPI (secretory leukocyte peptidase inhibitor)
- SQLE (squalene epoxidase)
- SRC (SRC proto-oncogene, non-receptor tyrosine kinase)
- TAGLN2 (transgelin 2)
- TNC (tenascin C)
- WNT5A (Wnt family member 5A)

Gene set: LJP006 HS578T 24H-GSK-1059615-3.33
